Organism: Homo sapiens
Source: Harmonizome dataset Tahoe Therapeutics Tahoe 100M Perturbation Atlas
Set type: drug perturbation
Association: gene-drug perturbation associations by differential expression of gene following drug perturbation
Measurement: gene expression by RNA-seq

Increased expression (100):
- EZR (ezrin)
- EEF1A1 (eukaryotic translation elongation factor 1 alpha 1)
- SLC38A2 (solute carrier family 38 member 2)
- SAMD4A (sterile alpha motif domain containing 4A)
- LPP (LIM domain containing preferred translocation partner in lipoma)
- TGFBR3 (transforming growth factor beta receptor 3)
- PDE4D (phosphodiesterase 4D)
- NBAS (NBAS subunit of NRZ tethering complex)
- DSCAM (DS cell adhesion molecule)
- KDM4C (lysine demethylase 4C)
- HIVEP2 (HIVEP zinc finger 2)
- SMYD3 (SET and MYND domain containing 3)
- SPTAN1 (spectrin alpha, non-erythrocytic 1)
- HELZ (helicase with zinc finger)
- ZNF292 (zinc finger protein 292)
- ANXA1 (annexin A1)
- AGAP1 (ArfGAP with GTPase domain, ankyrin repeat and PH domain 1)
- ZCCHC7 (zinc finger CCHC-type containing 7)
- AHNAK (AHNAK nucleoprotein)
- PYGB (glycogen phosphorylase B)
- ZFAND3 (zinc finger AN1-type containing 3)
- KMT2C (lysine methyltransferase 2C)
- BIRC6 (baculoviral IAP repeat containing 6)
- CRIM1 (cysteine rich transmembrane BMP regulator 1)
- CACNB4 (calcium voltage-gated channel auxiliary subunit beta 4)
- ENOX1 (ecto-NOX disulfide-thiol exchanger 1)
- PTPRG (protein tyrosine phosphatase receptor type G)
- GFPT1 (glutamine--fructose-6-phosphate transaminase 1)
- UBR5 (ubiquitin protein ligase E3 component n-recognin 5)
- GOLGA4 (golgin A4)
- PICALM (phosphatidylinositol binding clathrin assembly protein)
- DYRK1A (dual specificity tyrosine phosphorylation regulated kinase 1A)
- EML4 (EMAP like 4)
- EFNA5 (ephrin A5)
- NFIA (nuclear factor I A)
- BNIP3L (BCL2 interacting protein 3 like)
- PDGFC (platelet derived growth factor C)
- TJP1 (tight junction protein 1)
- TBL1XR1 (TBL1X/Y related 1)
- QKI (QKI, KH domain containing RNA binding)
- RBM39 (RNA binding motif protein 39)
- SOX6 (SRY-box transcription factor 6)
- KMT2E (lysine methyltransferase 2E (inactive))
- GLI2 (GLI family zinc finger 2)
- SENP6 (SUMO specific peptidase 6)
- SEC31A (SEC31 homolog A, COPII component)
- ZNF644 (zinc finger protein 644)
- FNDC3B (fibronectin type III domain containing 3B)
- ERC1 (ELKS/RAB6-interacting/CAST family member 1)
- TFG (trafficking from ER to golgi regulator)
- ANK2 (ankyrin 2)
- SPPL3 (signal peptide peptidase like 3)
- ZEB1 (zinc finger E-box binding homeobox 1)
- SPATS2L (spermatogenesis associated serine rich 2 like)
- ADAM10 (ADAM metallopeptidase domain 10)
- COG5 (component of oligomeric golgi complex 5)
- NCKAP1 (NCK associated protein 1)
- MSI2 (musashi RNA binding protein 2)
- EGFR (epidermal growth factor receptor)
- FAT1 (FAT atypical cadherin 1)
- TNRC6B (trinucleotide repeat containing adaptor 6B)
- PPP3CA (protein phosphatase 3 catalytic subunit alpha)
- EEF2 (eukaryotic translation elongation factor 2)
- DENND1A (DENN domain containing 1A)
- YEATS2 (YEATS domain containing 2)
- DYNC1H1 (dynein cytoplasmic 1 heavy chain 1)
- ANKRD36 (ankyrin repeat domain 36)
- RHBDD1 (rhomboid domain containing 1)
- PDE4B (phosphodiesterase 4B)
- ITGB1 (integrin subunit beta 1)
- TRERF1 (transcriptional regulating factor 1)
- HDAC9 (histone deacetylase 9)
- BRWD1 (bromodomain and WD repeat domain containing 1)
- SEC24D (SEC24 homolog D, COPII component)
- ZMYM2 (zinc finger MYM-type containing 2)
- NF1 (neurofibromin 1)
- NCOR1 (nuclear receptor corepressor 1)
- CANX (calnexin)
- EXT1 (exostosin glycosyltransferase 1)
- ZNF608 (zinc finger protein 608)
- WDFY3 (WD repeat and FYVE domain containing 3)
- TOP2B (DNA topoisomerase II beta)
- NUFIP2 (nuclear FMR1 interacting protein 2)
- PLCE1 (phospholipase C epsilon 1)
- PPP2R2A (protein phosphatase 2 regulatory subunit Balpha)
- TRA2A (transformer 2 alpha homolog)
- TAC4 (tachykinin precursor 4)
- FAM91A1 (family with sequence similarity 91 member A1)
- CALU (calumenin)
- SFPQ (splicing factor proline and glutamine rich)
- USP47 (ubiquitin specific peptidase 47)
- PCGF5 (polycomb group ring finger 5)
- SETD5 (SET domain containing 5)
- PPP1R15A (protein phosphatase 1 regulatory subunit 15A)
- NUP58 (nucleoporin 58)
- CD47 (CD47 molecule)
- ASCC3 (activating signal cointegrator 1 complex subunit 3)
- TCF12 (transcription factor 12)
- FNIP1 (folliculin interacting protein 1)
- HDLBP (high density lipoprotein binding protein)

Decreased expression (100):
PTMA GAPDH TPT1 RPS6 RPL35A RPS8 RPL34 RPLP1 RPL19 RPS19 PKM RPL31 RPS23 RPLP2 RPS13 RPL23 RPL9 RPL12 RPS3 RPL37A RPS25 S100A6 HSPB1 RPL26 S100A4
RPS21 RPL36 MYL12B S100A9 RPL32 B3GALT1 ARL4C RPL11 PFN1 RPLP0 CCND1 RPS14 ACTG1 NUCKS1 TMSB10 RPL7A RPS24 BMP10 HSP90AA1 HSPA5 S100A10 RPS17 RPS27A RPL28 EIF1
RPL8 GNAS RACK1 RPS12 RPS16 RPL30 PRDX2 RPS11 RPL36A TPM4 ENO1 RPS29 RPS27 RPL5 MT2A RPL27A RPL18 RPS10 RPL17-C18orf32 FTL TUBB4B TM4SF1 PTMS EMP3 CALM1
EBNA1BP2 RPL13A HMGA1 RPS15 VCL ATF4 RPL37 TPI1 RPS5 ASTN2 UQCRB TOP2A COX4I1 TUBA1B IGF2 RPL15 S100A11 FOXP1 SERPINB1 B2M LOC112694756 RPL35 RPL10A HSPD1 HLA-B

Set: Methylthiouracil_SNU-1
Methylthiouracil perturbation in SNU-1 cell line (Tahoe Therapeutics)
